Silenced gene: TRIM41
Species: Homo sapiens
Database: CM4AI KOLF21J CRISPRi Gene Perturbation Atlas, Harmonizome

Up-regulated genes (237):
ACOD1, ACSF2, ACTL10, ADAM29, ADD3, ADGRB1, ADGRD2, AFF2, AGAP1, AKAP9, AKNAD1, ALDH3B2, AMN, AMZ1, ANKRD30B, APOA5, ARHGEF11, ASB17, ASCL5, BBOF1, BDKRB2, BFSP2, BNIP5, C11orf86, C19orf18,
C19orf67, C1QTNF9, C4BPA, C8orf90, CABP4, CABS1, CALHM3, CATSPERT, CCDC134, CCDC178, CD163L1, CD22, CDH17, CEACAM21, CEACAM4, CFAP221, CGA, CHD7, CIMAP1D, CIMIP4, CLCNKA, CLEC14A, CNIH2, COMP, CRYGA,
CRYGB, CSF2, CYP17A1, CYP2A6, CYSLTR1, DDN, DGAT2L6, DMBX1, DUXB, EFCAB9, ELOVL3, EMB, EPB41L1, ESAM, EVI5, FAM13A, FAM8A1, FBXL14, FITM1, FOLR1, GALNTL5, GAS2L2, GATA4, GBX2, GMCL2,
GNGT2, GOLGA6D, GOLGA6L2, GOLGA7B, GP1BB, GPR26, GRIN1, H3C13, H4C14, HDGF, HEPACAM, HEPN1, HES7, HIF1AN, HMGB4, HOPX, HRG, HSD3B2, IFITM10, IGF2, IGSF5, IL23R, IL2RB, INSYN1, INTS4,
IP6K3, ITGA10, KHNYN, KLHL6, KRT15, KRT20, LAMB4, LAX1, LGALS2, LGI1, LIM2, LOXL4, LPAR2, LRG1, LRRC25, LRRN4CL, LTB4R2, LY6L, MAB21L3, MAPKAP1, MBD2, MCMBP, MLC1, MMRN1, MYG1,
MYL7, MYO9B, NENF, NLRP10, NLRP5, NTN5, NTSR2, NXF2B, OCM, OR10A6, OR13H1, OR14A2, OR2AT4, OR52H1, OR7C1, OR7D2, PAX7, PCDHB1, PCDHB15, PDK4, PEAR1, PELI3, PGBDF, PGLS, PITX1,
PLCE1, PMP2, PNMA2, PNPLA1, PPARA, PPP1R13L, PPP4R2, PRB4, PRICKLE4, PRL, PRR29, PSG7, PTGDR2, PTPRN2, QRFP, RAET1E, RBMXL3, RGS4, RGS8, RHOXF2, RIIAD1, ROS1, RPE65, RRAS2, RUMY3,
SAG, SAMD7, SCGB1A1, SERINC4, SERTM2, SGSM2, SLA, SLAMF1, SLAMF6, SLC23A1, SLC26A9, SLC32A1, SLC36A3, SLC38A3, SLC6A4, SLC9A3, SMAGP, SMCR8, SMIM5, SNPH, SPATA31A1, SPEM1, SPMIP5, SPP2, SPRN,
SRGN, SRR, STAG1, STAR, STN1, SUGP1, SULT1C3, TBX21, TCN1, TEX38, TEX47, TFB1M, TGM6, TIMD4, TMEM40, TMEM52B, TMIGD2, TMPPE, TOPAZ1, TRIM15, TRIM74, TSEN54, TTC24, UBQLN3, USHBP1,
USP36, VCX2, VPREB3, VWC2, WHAMM, WNT8A, ZBP1, ZC3H11B, ZC3H7B, ZNF705A, ZNF726, ZNF835
